Gene list: homovanillic-acid
Species: Homo sapiens
Database: Harmonizome dataset LINCS L1000 CMAP Chemical Perturbation Consensus Signatures
Set type: small molecule perturbation
Association: gene-small molecule associations by differential expression of gene following small molecule perturbation
Measurement: gene expression by L1000 assay

Increased expression (1):
- E2F2 (E2F transcription factor 2)
